Set: MPHOSPH9
Species: Homo sapiens
Database: Harmonizome dataset CM4AI KOLF21J CRISPRi Gene Perturbation Atlas
Description: M-phase phosphoprotein 9.  (NCBI Entrez Gene Database, 10198)
Set type: gene perturbation
Association: gene-gene perturbation associations by differential expression of gene A following perturbation of gene B
Measurement: gene expression by RNA-seq

Increased expression (235):
COL19A1, DNAAF1, SOSTDC1, AMH, ZNF441, ADAM21, TBX3, ESR1, THEM6, CCDC22, LGALS7B, MYCT1, IZUMO1, ARHGDIG, CXCR4, LYG2, PNLIPRP1, KLLN, ANKRD42-DT, TMEM225B, SERPINB3, KRTAP13-4, FCER1G, HES2, SPMIP7,
ABCC11, PRDM1, TKTL1, C19orf38, RNASE9, GPR26, ROBO4, SFXN3, RAB9B, CABP4, ST8SIA4, NPSR1, ARHGAP36, SLC35G6, HGD, GLYAT, UCP1, FGF7, TRIM73, C8orf74, DRGX, NUDT17, EPHB3, NAA11, MMP20,
ACOT12, HAND1, DPPA3, TRIM42, UNC45B, CFAP53, NCKAP1L, TMEM132C, BSX, PTGER2, FSCN2, SPP2, VCX, NECAB2, SMIM32, SPRR2F, FMO3, MLN, PDF, SPMIP11, TMPRSS6, BDKRB2, OR51M1, HOXC13, CAPN9,
SPATS1, SYT15B, H3-7, SMIM43, PEAK3, FNDC11, MATCAP2, CCN5, CCN3, UTS2, NR0B1, CCDC121, TAS2R5, KLHL35, MS4A6E, CFHR3, TPBGL, CD5, SELPLG, OR11H4, P2RY2, OR2A1, IL12RB1, KLRF1, SLC9A2,
DMBX1, SIM2, TNFRSF14, ITK, TMIE, PCDHB12, LRRD1, OCM, TMEM132D, EXD1, PLA2G2C, KCNA5, NUPR1, MEIS2, KIF4B, AGR2, QRFP, ANKRD33, EPO, DHX8, ITGA11, PSORS1C2, DNAJB13, GAB3, COL9A2,
SPATA3, NIPAL4, SLC6A17, LRRC25, KLHL41, KLF2, ADAP1, PIH1D2, POU4F1, SLC14A1, CYP8B1, NIM1K, RIN1, POTEF, GBX1, SERPINB8, CYGB, WFDC13, WFDC11, OR52N4, MMP12, LANCL3, AOC1, ZBBX, NEUROD4,
RDH16, CPSF4L, CTAG2, PDE7B, IL11, PLA2G5, LCP2, TEX19, CD8A, ZNF835, PSMA8, ZC3H11D, CYP3A43, SLC36A2, CHKA, BAD, RCSD1, GLI4, ABCC8, SNAPC3, OOEP, EPSTI1, ZNF577, RHOA, SWSAP1,
GGT7, PBDC1, DEXI, FGF8, GDI1, XK, ADCY4, TMEM272, GABRR1, ZDHHC1, RPLP1, CABP1, PYCR1, TENM3, EXOC3L2, HHIPL1, NOS3, EFNA3, FRMPD4, PSMB5, GK5, NAT14, DMXL2, SLC31A1, VAPA,
UEVLD, IDE, CD302, BRMS1, EFR3B, MACROD2, CNBD2, RAB39B, FAM111A, EEF1B2, GPR137B, BCAP31, ACACB, MTERF1, MLXIPL, TTC14, RPS17, SLC35E3, RASGRP2, PPP1R12C, FNDC5, NRM, SRP9, SEH1L, ELL,
SYNM, NIP7, SNX30, BDP1, RRAGC, BID, PHC2, TLL2, RPL27, RPL35A

Decreased expression (123):
KLHL25, HDAC9, TTC9C, ITPRIPL1, PITPNM2, RASSF9, FAF1, CENPB, GLIPR1L1, GOT2, GPR87, FRMD4A, PTGR3, TICAM2, SLC39A13, SP6, PSORS1C1, APOA1, CACNA1I, RGPD5, CLCNKB, RNASEL, GLRA1, SNPH, LTB4R2,
CAPN3, C20orf203, MASP2, VCX3A, FAM43B, DDX47, FOXL1, HRH1, UCN, NIPSNAP3B, IGFL4, SLC15A5, TGFB3, PLGLB1, AK8, F11, C11orf42, EFCAB5, SFRP4, CDHR4, CCNA1, P2RX7, ADRA2B, PLA2G4B, HSD17B1,
OR2F1, F10, ZNF394, CFAP161, TATDN1, RPGRIP1, COQ6, TMEM54, DNAJC19, PRSS27, CHL1, ACHE, AP1G2, CERS6, KLHDC7A, PLOD1, AOX1, GOLGB1, HSD11B2, TYW3, FEZ2, IGSF11, BIN1, RIMKLB, NRF1,
SPOP, AACS, DTWD1, PLCE1, PARP15, ZNF554, FKBP9, CNPY3, BACH1, RCAN3, EIF5, WDHD1, ALOX5, PECR, LRRC27, PKN2, LSM1, NPTX1, NRTN, IDI1, HLA-DQB1, DHDH, MICALL2, POLE, NDUFV3,
PJA2, RRM2, PZP, RGL2, FARS2, INTS7, BPGM, UBE2L6, MPZL3, MPHOSPH9, EIF2AK3, HTR1D, EIF4H, DCDC2C, FASN, RHOG, C2CD5, PLTP, ING3, IRF3, KCNQ3, SYN2, CNST
